Gene set: CASTOR1
Species: Homo sapiens
Database: Harmonizome dataset CM4AI KOLF21J CRISPRi Gene Perturbation Atlas
Description: cytosolic arginine sensor for mTORC1 subunit 1 (NCBI Entrez Gene Database, 652968)
Set type: gene perturbation
Association: gene-gene perturbation associations by differential expression of gene A following perturbation of gene B
Measurement: gene expression by RNA-seq

Increased expression (246):
SPAM1, RSPO3, OPRL1, GRIA2, TNFSF10, TAL2, SLC23A3, SLC39A2, SFTPB, OR13C9, C9orf152, MSC, CSTL1, FOXR1, OR52A5, SPINK6, PPBP, TMEM176B, AKR1C2, PCDHB6, GPR151, RIMBP2, PCDHGB3, PEAR1, MEIKIN,
C8orf74, RTP3, HAND1, BTBD16, PRSS21, TPH1, TSSK1B, DCST2, VPREB3, CD101, LPO, PRR22, RNF39, CHRNB3, WNT8B, B3GNT6, FAM216B, MPL, CAPS, VCX, CPLX1, ASGR2, SP6, RPEL1, CEACAM21,
IGFL3, STRIT1, MYZAP, TMPRSS4, IFIT1B, GCSAM, MS4A5, DYNAP, ASIC3, GPR85, GPR83, LOC124905976, MLN, FRG2C, ZG16, SYT15B, PVALEF, CCDC198, CCN5, LOC112694756, IRAG2, GBP3, C3AR1, AVPR1A, VN1R1,
IL1R1, C6, OVGP1, FER1L6, GJA3, SIX6, CCDC116, ZNF285, NPAP1, FBXL8, RXFP1, LIPH, HBA2, RS1, PRB2, TBX3, APOBEC4, RNF113B, GDF10, NHLRC4, IL5, OLAH, MAGEB4, VIT, DMP1,
SERPINA11, OR52I2, FIBIN, DES, PHOSPHO1, CABP7, NPPA, CCL27, MRLN, TCEA3, LYL1, TEKT2, NGFR, KLK14, TBC1D26, DNAJC22, P2RX2, AGR2, SERPINB8, TCF21, FCN3, CCL15, EDN1, DRD2, QNG1,
C22orf42, KLF2, CAMK2B, UGT2B17, WFDC1, WFDC9, CXCR6, NUPR1, MUC13, EXTL1, CEBPA, LMOD2, SHISA8, HSD17B13, THTPA, SPANXC, KLK4, CHRNA1, NLRP14, PLA2G2C, KCNA5, PTPN7, TMEM156, CYP3A43, GABRG1,
MEIS2, SLX1A, OR10G3, PADI1, OTP, PPP1R3A, ABI1, SERPINC1, TMEM215, ADAM18, MB, CLCNKB, CIB4, RGR, C5AR1, MC5R, TECRL, GH1, HHIPL2, ABCB1, ABCB5, OR56B1, ZBED6, CD8A, CLUL1,
HLA-DOB, FOXP3, CARD9, AZI2, FMNL2, TEKT3, LEKR1, STK31, MMP25, SYTL3, C1orf116, FXYD3, CAGE1, SHC3, RFK, RCOR1, IGF1R, NKAPD1, FBXL19, GALE, GPS1, BTBD3, RRP36, SCN2A, VCPIP1,
TM6SF2, MEIS1, FBLN2, BAZ1A, GFAP, MUC1, THAP10, CNOT7, OLFML2A, SUSD2, PDIA6, YKT6, CLDN34, FAM161B, EPB41L3, KCNK17, FAM124B, RPUSD2, SNTB1, RECQL5, PTGES2, THEM4, RP9, P2RX4, AKAP6,
NUP214, CSNK1D, ZNF644, ACTR1A, ADARB1, RCC2, IRAK1BP1, EXOSC2, B3GAT2, ESYT1, GLUL, PRMT5, DDX52, STS, CTNNB1, STAT1, RAB11A, STX5, PGD, ZNF77, ZNF75D

Decreased expression (127):
- H3C14 (H3 clustered histone 14)
- CHRNA10 (cholinergic receptor nicotinic alpha 10 subunit)
- MYCT1 (MYC target 1)
- MMP13 (matrix metallopeptidase 13)
- TRAF3IP3 (TRAF3 interacting protein 3)
- MSANTD1 (Myb/SANT DNA binding domain containing 1)
- SAP25 (Sin3A associated protein 25)
- ACAN (aggrecan)
- ANKRD7 (ankyrin repeat domain 7)
- BOLL (boule RNA binding protein)
- DCAF12L1 (DDB1 and CUL4 associated factor 12 like 1)
- BMX (BMX non-receptor tyrosine kinase)
- GP1BA (glycoprotein Ib platelet subunit alpha)
- IGFBP7 (insulin like growth factor binding protein 7)
- TPPP (tubulin polymerization promoting protein)
- RGPD1 (RANBP2 like and GRIP domain containing 1)
- CFAP299 (cilia and flagella associated protein 299)
- GIPR (gastric inhibitory polypeptide receptor)
- GDF6 (growth differentiation factor 6)
- ARHGAP15 (Rho GTPase activating protein 15)
- ARHGEF38 (Rho guanine nucleotide exchange factor 38)
- OR2A12 (olfactory receptor family 2 subfamily A member 12)
- ZBTB16 (zinc finger and BTB domain containing 16)
- ZBTB12 (zinc finger and BTB domain containing 12)
- IL16 (interleukin 16)
- NAMPT (nicotinamide phosphoribosyltransferase)
- HORMAD2 (HORMA domain containing 2)
- AZGP1 (alpha-2-glycoprotein 1, zinc-binding)
- AIFM3 (AIF family member 3)
- DPRX (divergent-paired related homeobox)
- CLEC4G (C-type lectin domain family 4 member G)
- TMED6 (transmembrane p24 trafficking protein 6)
- NSA2 (NSA2 ribosome biogenesis factor)
- FBXL22 (F-box and leucine rich repeat protein 22)
- FAM163B (family with sequence similarity 163 member B)
- BAHCC1 (BAH domain and coiled-coil containing 1)
- ANKRD63 (ankyrin repeat domain 63)
- GABRR2 (gamma-aminobutyric acid type A receptor subunit rho2)
- CCNI2 (cyclin I family member 2)
- TCTN2 (tectonic family member 2)
- KLHL15 (kelch like family member 15)
- DDA1 (DET1 and DDB1 associated 1)
- CORT (cortistatin)
- F8 (coagulation factor VIII)
- XNDC1N (XRCC1 N-terminal domain containing 1, N-terminal like)
- HIBADH (3-hydroxyisobutyrate dehydrogenase)
- LDOC1 (LDOC1 regulator of NFKB signaling)
- GTF2IRD1 (GTF2I repeat domain containing 1)
- YES1 (YES proto-oncogene 1, Src family tyrosine kinase)
- ZNF398 (zinc finger protein 398)
- PMP22 (peripheral myelin protein 22)
- KBTBD4 (kelch repeat and BTB domain containing 4)
- GPRASP2 (G protein-coupled receptor associated sorting protein 2)
- STK4 (serine/threonine kinase 4)
- UBE3A (ubiquitin protein ligase E3A)
- LRP11 (LDL receptor related protein 11)
- GOSR1 (golgi SNAP receptor complex member 1)
- CLC (Charcot-Leyden crystal galectin)
- EFEMP2 (EGF-like fibulin extracellular matrix protein 2)
- MROH7 (maestro heat like repeat family member 7)
- PMFBP1 (polyamine modulated factor 1 binding protein 1)
- CEP164 (centrosomal protein 164)
- CENPV (centromere protein V)
- ZNF750 (zinc finger protein 750)
- TRHR (thyrotropin releasing hormone receptor)
- ACP5 (acid phosphatase 5, tartrate resistant)
- LCP1 (lymphocyte cytosolic protein 1)
- RAB33A (RAB33A, member RAS oncogene family)
- FAM43A (family with sequence similarity 43 member A)
- FBP1 (fructose-bisphosphatase 1)
- TMEM120A (transmembrane protein 120A)
- PPAN (peter pan homolog)
- VPS25 (vacuolar protein sorting 25 homolog)
- RTF2 (replication termination factor 2)
- STMN3 (stathmin 3)
- FASTKD5 (FASTK mitochondrial RNA regulator 5)
- UCMA (upper zone of growth plate and cartilage matrix associated)
- GFM2 (GTP dependent ribosome recycling factor mitochondrial GFM2)
- LIMK2 (LIM domain kinase 2)
- NTPCR (nucleoside-triphosphatase, cancer-related)
- MORC2 (MORC family CW-type zinc finger 2)
- PHF13 (PHD finger protein 13)
- PELP1 (proline, glutamate and leucine rich protein 1)
- SMIM19 (small integral membrane protein 19)
- EGFR (epidermal growth factor receptor)
- NAPRT (nicotinate phosphoribosyltransferase)
- UBE2QL1 (ubiquitin conjugating enzyme E2 QL1)
- ADRA2B (adrenoceptor alpha 2B)
- LCN10 (lipocalin 10)
- LRFN1 (leucine rich repeat and fibronectin type III domain containing 1)
- SAXO2 (stabilizer of axonemal microtubules 2)
- ZNF707 (zinc finger protein 707)
- CENPS (centromere protein S)
- MRPL3 (mitochondrial ribosomal protein L3)
- P2RY1 (purinergic receptor P2Y1)
- H2BC7 (H2B clustered histone 7)
- CEBPG (CCAAT enhancer binding protein gamma)
- FNIP1 (folliculin interacting protein 1)
- CCDC25 (coiled-coil domain containing 25)
- PPP4R2 (protein phosphatase 4 regulatory subunit 2)
- FANCD2OS (FANCD2 opposite strand)
- LARP7 (La ribonucleoprotein 7, transcriptional regulator)
- CCDC183 (coiled-coil domain containing 183)
- DMKN (dermokine)
- TRIB1 (tribbles pseudokinase 1)
- PNPLA8 (patatin like domain 8, phospholipase A2)
- APOE (apolipoprotein E)
- BTN3A2 (butyrophilin subfamily 3 member A2)
- RASGRP1 (RAS guanyl releasing protein 1)
- BCS1L (BCS1 ubiquinol-cytochrome c reductase complex chaperone)
- TMUB2 (transmembrane and ubiquitin like domain containing 2)
- C6orf120 (chromosome 6 open reading frame 120)
- SCAMP2 (secretory carrier membrane protein 2)
- SRSF4 (serine and arginine rich splicing factor 4)
- C22orf23 (chromosome 22 open reading frame 23)
- TPD52L1 (TPD52 like 1)
- VKORC1 (vitamin K epoxide reductase complex subunit 1)
- PHF20 (PHD finger protein 20)
- CCNB1 (cyclin B1)
- CERK (ceramide kinase)
- MED12L (mediator complex subunit 12L)
- RRM1 (ribonucleotide reductase catalytic subunit M1)
- ETNK2 (ethanolamine kinase 2)
- ZNF506 (zinc finger protein 506)
- MRRF (mitochondrial ribosome recycling factor)
- MLLT6 (MLLT6, PHD finger containing)
- DCLRE1A (DNA cross-link repair 1A)
